Gene set: PRRC2C
Organism: Homo sapiens
Source: Harmonizome dataset CM4AI KOLF21J CRISPRi Gene Perturbation Atlas
Set type: gene perturbation
Association: gene-gene perturbation associations by differential expression of gene A following perturbation of gene B
Measurement: gene expression by RNA-seq
proline-rich coiled-coil 2C.  (NCBI Entrez Gene Database, 23215)

Increased expression (278):
SLC6A18 OR10A2 CDKN2B CSTL1 KCNJ8 OPRL1 GABRA4 TNFSF10 GPR20 FLI1 CEP19 SLC23A3 UNC13C ZNF469 MBLAC1 CD274 CD5 SLC5A7 WDR87 GPR52 ENTHD1 SPINK6 TMEM176B PGAM2 MUC1
PDYN TGFB3 SLC39A4 SLC9C2 HMX1 AIPL1 GSTT2 SERTM1 HIC1 SPAG6 SPAG8 ZNF804A ARSH DDX53 CCDC87 KLLN ATP1A4 CPLX3 ARSI GADL1 CRB1 PTGER3 C1orf141 C9orf152 KCNIP2
OR6A2 HBM ACOT12 PTGS2 CYP4B1 LOC124900192 STYXL2 NECTIN4 HAO2 TNFRSF11B MCHR1 MCHR2 PNLIPRP2 VN1R5 DNAAF1 CEACAM6 TMPRSS3 H1-6 MYOCOS PLAAT4 CATSPERT PNMA6F FAM237A RBM33-DT SMIM45
PVALEF C20orf204 SMIM31 ARMH2 ODAPH MAB21L4 FAM228A C15orf62 ABCA8 MEOX1 FAM43B TNFRSF19 EDAR IRF5 MAGEB1 CLDN2 PCDHB10 FOXD2 SECTM1 ATP13A4 C10orf67 SIM2 DMBX1 GATA3 GATA2
SOAT2 ASIC3 PNPLA1 LRRC72 VCX3A PRR18 TBX3 TFEC TLR7 FAM153A LCN2 P2RX6 ZCCHC12 KISS1 ACSM1 DMTN IL1B SLFN12L EVPLL RAB40AL KLK9 ANKRD55 ARL13A CFAP61 PTPN22
LRRC26 CARD6 ACKR2 SPATA9 OR1B1 HSPB9 CAGE1 EFCAB9 CDH10 RSPH10B2 KCNS1 BTNL2 CYP2A6 GOLGA6B DRD2 EDN3 OMP CHRFAM7A ISLR OR9Q1 TCP11X2 PCDHGB2 MYF5 SMKR1 ANKRD53
NRSN1 STOML3 SERPINB5 OR4M2 CITED1 MOBP LRRC25 ANXA3 ANXA1 IL17D IBSP IL17B EVI2A RHOJ CD22 FKBP1C LMX1B NLRP5 ZNF648 SERPINB8 PADI1 ACSBG2 MRGPRX2 AGBL1 SCNN1B
ALLC AQP1 SLC34A2 GPBAR1 IFNK PTHLH ATPAF1 THAP10 RTBDN KLF5 PLXNA2 LSM4 VSIG10L RPL7A ATP5PF ATP5MF TYW3 CLPSL2 SOX6 ZZZ3 BAX BAG6 RAB17 CIDEB GLRX5
ZNF24 XNDC1N COLEC12 SDHD CNTNAP2 SWAP70 DOK6 RASA4B LPAR3 RPH3A MAMDC4 ARL9 CALY EPN3 PABIR1 AGPAT4 CYRIB TERB1 RIGI IL34 APOBEC3C SNRPN ZNRD2 WNT5B ITCH
SNX29 RNF5 NTN4 CHRM2 COQ8A FGFR1 ATP5MG LRRIQ3 KCNK15 PRKCA RPL23A EOGT ZDHHC7 GSTM4 YTHDF1 BTF3 MRPL15 ZNF12 CD160 SPINT4 ANKRD12 MGAT2 MRPL41 TERF1 SESN1
RAB8B PAFAH1B3 FUT1 DUSP12 VWCE ZCCHC14 ATM TRAK2 PPDPF BIVM ATXN1 TFPI2 ID1 CRYBG2 TRPT1 NOX4 CENPVL3 TCP11L1 FRMD4B MON1B ISCU TACO1 RNF220 IL6ST-DT NPR2
NYNRIN CCDC192 CEP83

Decreased expression (117):
- EVI5L (ecotropic viral integration site 5 like)
- TP73 (tumor protein p73)
- EFCAB8 (EF-hand calcium binding domain 8)
- GSTT2B (glutathione S-transferase theta 2B)
- PIH1D2 (PIH1 domain containing 2)
- CHRND (cholinergic receptor nicotinic delta subunit)
- ACR (acrosin)
- TBX22 (T-box transcription factor 22)
- IZUMO4 (IZUMO family member 4)
- KCNF1 (potassium voltage-gated channel modifier subfamily F member 1)
- HYAL3 (hyaluronidase 3)
- AZGP1 (alpha-2-glycoprotein 1, zinc-binding)
- TEF (TEF transcription factor, PAR bZIP family member)
- R3HDML (R3H domain containing like)
- PLA2G10 (phospholipase A2 group X)
- MYO1H (myosin IH)
- ENDOD1 (endonuclease domain containing 1)
- ALOX15B (arachidonate 15-lipoxygenase type B)
- FAM229A (family with sequence similarity 229 member A)
- TJP3 (tight junction protein 3)
- BMX (BMX non-receptor tyrosine kinase)
- AKR1C1 (aldo-keto reductase family 1 member C1)
- IRF4 (interferon regulatory factor 4)
- CD248 (CD248 molecule)
- IRF8 (interferon regulatory factor 8)
- GOLGA8T (golgin A8 family member T)
- H4C13 (H4 clustered histone 13)
- GLYATL1B (glycine-N-acyltransferase like 1B)
- KLHDC1 (kelch domain containing 1)
- SERPINB4 (serpin family B member 4)
- ARHGAP40 (Rho GTPase activating protein 40)
- ADAM12 (ADAM metallopeptidase domain 12)
- ZCCHC24 (zinc finger CCHC-type containing 24)
- ALOX12B (arachidonate 12-lipoxygenase, 12R type)
- TMEM255A (transmembrane protein 255A)
- VWF (von Willebrand factor)
- MGAM (maltase-glucoamylase)
- PCDH12 (protocadherin 12)
- ZFP3 (ZFP3 zinc finger protein)
- ILDR2 (immunoglobulin like domain containing receptor 2)
- ABCB5 (ATP binding cassette subfamily B member 5)
- CEL (carboxyl ester lipase)
- MAGIX (MAGI family member, X-linked)
- SLC7A9 (solute carrier family 7 member 9)
- KIF25 (kinesin family member 25)
- ASB8 (ankyrin repeat and SOCS box containing 8)
- DAPK2 (death associated protein kinase 2)
- SLC6A16 (solute carrier family 6 member 16)
- NMI (N-myc and STAT interactor)
- FCSK (fucose kinase)
- ZNF550 (zinc finger protein 550)
- JOSD2 (Josephin domain containing 2)
- ZNF33B (zinc finger protein 33B)
- SNX13 (sorting nexin 13)
- CCDC22 (CCC complex scaffolding subunit CCDC22)
- SIL1 (SIL1 nucleotide exchange factor)
- PRRC2C (proline rich coiled-coil 2C)
- CLDN19 (claudin 19)
- STK40 (serine/threonine kinase 40)
- PGBD2 (piggyBac transposable element derived 2)
- GID4 (GID complex subunit 4 homolog)
- TGFBRAP1 (transforming growth factor beta receptor associated protein 1)
- BASP1 (brain abundant membrane attached signal protein 1)
- EME2 (essential meiotic structure-specific endonuclease subunit 2)
- RPS6KA4 (ribosomal protein S6 kinase A4)
- MANSC1 (MANSC domain containing 1)
- MAN2A1 (mannosidase alpha class 2A member 1)
- GREB1L (GREB1 like retinoic acid receptor coactivator)
- GDPD4 (glycerophosphodiester phosphodiesterase domain containing 4)
- ZFAND1 (zinc finger AN1-type containing 1)
- PARP1 (poly(ADP-ribose) polymerase 1)
- RAB39A (RAB39A, member RAS oncogene family)
- IL11RA (interleukin 11 receptor subunit alpha)
- KALRN (kalirin RhoGEF kinase)
- LSM14A (LSM14A mRNA processing body assembly factor)
- PEX39 (peroxisomal biogenesis factor 39)
- DNMT3B (DNA methyltransferase 3 beta)
- RAD51C (RAD51 paralog C)
- CBL (Cbl proto-oncogene)
- APOBEC2 (apolipoprotein B mRNA editing enzyme catalytic subunit 2)
- RAD21L1 (RAD21 cohesin complex component like 1)
- GALT (galactose-1-phosphate uridylyltransferase)
- ZBTB20 (zinc finger and BTB domain containing 20)
- INTS8 (integrator complex subunit 8)
- LINC02983 (long independently transcribed non-coding RNA 2983)
- SEMA3C (semaphorin 3C)
- SFPQ (splicing factor proline and glutamine rich)
- SLC25A35 (solute carrier family 25 member 35)
- RHEBL1 (RHEB like 1)
- SYNGR2 (synaptogyrin 2)
- PLA2G15 (phospholipase A2 group XV)
- APOC1 (apolipoprotein C1)
- APEH (acylaminoacyl-peptide hydrolase)
- AKAP1 (A-kinase anchoring protein 1)
- FBXL3 (F-box and leucine rich repeat protein 3)
- FOXL2NB (FOXL2 neighbor)
- E2F4 (E2F transcription factor 4)
- POLR1A (RNA polymerase I subunit A)
- VOPP1 (VOPP1 WW domain binding protein)
- SCARA3 (scavenger receptor class A member 3)
- DDX19B (DEAD-box helicase 19B)
- USP8 (ubiquitin specific peptidase 8)
- SPDYE10 (speedy/RINGO cell cycle regulator family member E10)
- MED15 (mediator complex subunit 15)
- PRELID3A (PRELI domain containing 3A)
- DNAJC2 (DnaJ heat shock protein family (Hsp40) member C2)
- TSC22D3 (TSC22 domain family member 3)
- MECOM (MDS1 and EVI1 complex locus)
- SEMA4D (semaphorin 4D)
- FGFBP3 (fibroblast growth factor binding protein 3)
- TBL3 (transducin beta like 3)
- ADGRF3 (adhesion G protein-coupled receptor F3)
- SPINK8 (serine peptidase inhibitor Kazal type 8 (putative))
- TCTA (T cell leukemia translocation altered)
- ZFC3H1 (zinc finger C3H1-type containing)
- SNX17 (sorting nexin 17)
- NXPH1 (neurexophilin 1)
